Organism: Homo sapiens
Source: Enrichr library LINCS L1000 Chem Pert
Set type: genes differentially expressed after treatment with a drug or compound
Resource: https://clue.io/

Up-regulated or higher (60):
- CALM3 (calmodulin 3)
- ABO (ABO, alpha 1-3-N-acetylgalactosaminyltransferase and alpha 1-3-galactosyltransferase)
- RITA1 (RBPJ interacting and tubulin associated 1)
- CASP6 (caspase 6)
- ESR1 (estrogen receptor 1)
- NQO2 (N-ribosyldihydronicotinamide:quinone dehydrogenase 2)
- AP2S1 (adaptor related protein complex 2 subunit sigma 1)
- FOXC2 (forkhead box C2)
- FNBP1 (formin binding protein 1)
- SMNDC1 (survival motor neuron domain containing 1)
- ENPP1 (ectonucleotide pyrophosphatase/phosphodiesterase 1)
- IGHM (immunoglobulin heavy constant mu)
- ASRGL1 (asparaginase and isoaspartyl peptidase 1)
- PHKB (phosphorylase kinase regulatory subunit beta)
- DICER1 (dicer 1, ribonuclease III)
- SOD2 (superoxide dismutase 2)
- ARID5B (AT-rich interaction domain 5B)
- TBC1D1 (TBC1 domain family member 1)
- EML3 (EMAP like 3)
- PAX8 (paired box 8)
- HSP90B1 (heat shock protein 90 beta family member 1)
- UBQLN2 (ubiquilin 2)
- POLG2 (DNA polymerase gamma 2, accessory subunit)
- MELK (maternal embryonic leucine zipper kinase)
- HFE (homeostatic iron regulator)
- PLSCR2 (phospholipid scramblase 2)
- UBE3B (ubiquitin protein ligase E3B)
- ZNF586 (zinc finger protein 586)
- PKP3 (plakophilin 3)
- BZW1 (basic leucine zipper and W2 domains 1)
- MPIG6B (megakaryocyte and platelet inhibitory receptor G6b)
- KLHL21 (kelch like family member 21)
- NABP1 (nucleic acid binding protein 1)
- CCL25 (C-C motif chemokine ligand 25)
- ADH5 (alcohol dehydrogenase 5 (class III), chi polypeptide)
- PLXNA1 (plexin A1)
- SLC27A3 (solute carrier family 27 member 3)
- DDX28 (DEAD-box helicase 28)
- HSPH1 (heat shock protein family H (Hsp110) member 1)
- TCP10L3 (t-complex 10 like 3 (pseudogene))
- SERPINB13 (serpin family B member 13)
- CLDN7 (claudin 7)
- APOE (apolipoprotein E)
- MNAT1 (MNAT1 component of CDK activating kinase)
- TAF4 (TATA-box binding protein associated factor 4)
- UBE2C (ubiquitin conjugating enzyme E2 C)
- RFPL2 (ret finger protein like 2)
- C5 (complement C5)
- NREP (neuronal regeneration related protein)
- ATP2C1 (ATPase secretory pathway Ca2+ transporting 1)
- JPT2 (Jupiter microtubule associated homolog 2)
- SRC (SRC proto-oncogene, non-receptor tyrosine kinase)
- PRX (periaxin)
- VWA7 (von Willebrand factor A domain containing 7)
- HNF4G (hepatocyte nuclear factor 4 gamma)
- GPR107 (G protein-coupled receptor 107)
- RNASEH2A (ribonuclease H2 subunit A)
- BSPRY (B-box and SPRY domain containing)
- PLXDC1 (plexin domain containing 1)
- SYK (spleen associated tyrosine kinase)

Down-regulated or lower (7):
APC2 ASB4 BHLHE40 CAPRIN1 CHN2 HTR3A STAT5B

Gene list: CPC002 PC3 6H-puromycin hydrochloride-10.0
